LJP006 MDAMB231 24H-PD-0325901-0.12
Homo sapiens, Enrichr library LINCS L1000 Chem Pert

Set type: genes differentially expressed after treatment with a drug or compound
Resource: https://clue.io/

Up-regulated or higher (86):
SC5D EFNA1 PDLIM1 GLUL MYRF GPC1 ADGRF5 ZFP36 DCN LDLR NXN PIK3IP1 SAMD4A CES1 KLF9 GAGE3 SQSTM1 SLC7A7 ACKR3 PRAME ABAT ITGAV WNT5A LOC100505650 SPOCK2
DHRS2 PECAM1 IFI6 DUSP1 FOSL2 MYL9 NFKBIA THBS2 AMOTL2 TPP1 ARID5B RBKS ATF3 KLHL24 ACTA2 COL15A1 HSPG2 FABP4 MUC1 SQLE OLFML2A YPEL5 SPON2 TPM1 VPS28
STXBP2 FILIP1L LPIN1 IFI44L TFPI2 ADH1B IGFBP3 CNN1 FOXO4 GADD45A EPHX1 MAGEA3 INHBB TAGLN ABLIM1 ICAM1 FERMT2 ASS1 PALLD FLNB SLC2A3 DNAJB2 VWF ABHD4 AKR1C1
EFHD1 PHYH LEPROT HMGCS1 EPAS1 EFEMP1 BAMBI MAGEA6 SERPINE1 HSPA2 RFTN1

Down-regulated or lower (64):
SPRY4, ACOT7, PHLDA1, EIF5A, MCM3, GMNN, NT5E, POLE2, CA2, RASA1, AZGP1, GTSE1, ODC1, TSC22D1, TOP1, HSPH1, KIF5C, SOX9, DTL, ETV5, TSPAN8, GZMK, MMP1, JCHAIN, FZD1,
PHLDA2, ANP32E, CCND1, PLAUR, CCNB2, CXCL9, SERPINE2, TRIB2, DCK, MAD2L1, MALL, AQP3, DUT, RFC2, MYBL1, MYO10, TGFA, FOSL1, FABP5, ADRB2, KIF4A, HSPA8, CPVL, CAPG, IDO1,
ANPEP, DBF4, GINS2, GUSBP11, IGL, HMGA1, STX1A, DUSP4, DUSP6, STC1, FABP7, PLAT, TPD52, NPY1R
